Organism: Homo sapiens
Source: Enrichr library LINCS L1000 Chem Pert
Set type: genes differentially expressed after treatment with a drug or compound
Resource: https://clue.io/

Up-regulated or higher (171):
AAGAB, AASS, ABLIM1, ACSBG1, ACTG1, ACTL7B, ADAM28, AGO2, AGRN, AK2, AKIRIN2-AS1, AKR1A1, AKR1B1, ALDH3A1, ALX3, ANKRA2, ANXA11, AP3D1, APOE, APOOL, AQP1, ARHGAP28, ARHGAP33, ARHGAP35, ARID1A,
ARID5B, ARL4C, ARL6IP1, ARRB2, ART1, ASIC2, ATF1, ATG9A, ATP11A, ATP1A1, ATP1B2, ATP2B1, ATP2B3, ATP2C1, ATXN10, AURKA, B4GALT4, B9D2, BAHCC1, BCKDK, BCL10, BCLAF1, BCR, BRS3, C1QA,
CA4, CACNG4, CACNG5, CARMIL1, CBX3, CCDC22, CCHCR1, CCR9, CD244, CD40, CD44, CDC20, CDC40, CDH3, CDHR1, CELSR1, CENPS, CEP72, CHD7, CHD8, CHMP1B, CIRBP, CLDN7, CNOT8, CNPY2,
COL1A1, CREB3L1, CTBP1, CTBP2, CYP3A43, DBH, DDIT4, DHRS7, DIPK2B, DLEC1, DNAL4, DTL, EDEM3, EFR3A, EIF1AX, EIF4E, ELAVL1, EMC7, EN1, EPB41L2, EPB41L3, EPHA2, EPS8L1, ERLIN1, ESR1,
FAM149B1, FAM153A, FBXL12, FGF5, FOSL1, FZD3, GGT5, GLUL, GNAS, GOLGB1, GP2, GTF2H2B, GTF3C2, GYS1, HDAC6, HEMK1, HEY1, HNF4G, HNRNPAB, HNRNPH3, HOMER2, IFI44L, IL4R, INHBE, ITM2B,
JPT2, KIF18B, KIF1B, KIRREL1, KLHDC8A, KRT4, L1CAM, L1TD1, LAP3, MAGED2, METTL16, MIA2, MKNK1, MLLT11, MTCL1, NABP1, NALF1, NOP14-AS1, NOS3, NPTX1, NR0B1, NR0B2, PAN2, PDE4DIP, PGM5,
PHGDH, PHKG2, PRKAG2, PROS1, PTK2B, REEP5, RFC2, RNGTT, SH3BP5, SIRT3, SLC5A6, STUM, SUB1, SYK, TBP, UBE2C, UTP14A, XBP1, XRCC4, YJU2, ZC3H7B

Down-regulated or lower (105):
- AGGF1 (angiogenic factor with G-patch and FHA domains 1)
- AGPAT3 (1-acylglycerol-3-phosphate O-acyltransferase 3)
- AK2 (adenylate kinase 2)
- AOAH (acyloxyacyl hydrolase)
- ARL1 (ARF like GTPase 1)
- ARL6IP4 (ARF like GTPase 6 interacting protein 4)
- ASB4 (ankyrin repeat and SOCS box containing 4)
- ASB8 (ankyrin repeat and SOCS box containing 8)
- ASMT (acetylserotonin O-methyltransferase)
- ATP5MG (ATP synthase membrane subunit g)
- ATP6V0E1 (ATPase H+ transporting V0 subunit e1)
- ATP8B2 (ATPase phospholipid transporting 8B2)
- ATRN (attractin)
- BBLN (bublin coiled coil protein)
- BMP8B (bone morphogenetic protein 8b)
- C6orf62 (chromosome 6 open reading frame 62)
- CAST (calpastatin)
- CCDC144A (coiled-coil domain containing 144A)
- CD40 (CD40 molecule)
- CD7 (CD7 molecule)
- CDK2 (cyclin dependent kinase 2)
- CEP135 (centrosomal protein 135)
- CLASP2 (cytoplasmic linker associated protein 2)
- CNPY2 (canopy FGF signaling regulator 2)
- COPB2 (coat protein complex I subunit beta 2)
- COPZ1 (coat protein complex I subunit zeta 1)
- CTSZ (cathepsin Z)
- CYP1A1 (cytochrome P450 family 1 subfamily A member 1)
- CYP27A1 (cytochrome P450 family 27 subfamily A member 1)
- CYP2E1 (cytochrome P450 family 2 subfamily E member 1)
- DGCR6L (DiGeorge syndrome critical region gene 6 like)
- DNAJC9 (DnaJ heat shock protein family (Hsp40) member C9)
- DOCK9 (dedicator of cytokinesis 9)
- DPF2 (double PHD fingers 2)
- DYNC1LI2 (dynein cytoplasmic 1 light intermediate chain 2)
- EFCAB14 (EF-hand calcium binding domain 14)
- ELP4 (elongator acetyltransferase complex subunit 4)
- EPHX2 (epoxide hydrolase 2)
- ERG28 (ergosterol biosynthesis 28 homolog)
- ERLIN2 (ER lipid raft associated 2)
- FASTKD1 (FASTK mitochondrial RNA regulator 1)
- FLAD1 (flavin adenine dinucleotide synthetase 1)
- FRS2 (fibroblast growth factor receptor substrate 2)
- FZD9 (frizzled class receptor 9)
- GALNT10 (polypeptide N-acetylgalactosaminyltransferase 10)
- GATA3 (GATA binding protein 3)
- GNRHR (gonadotropin releasing hormone receptor)
- HNF4A (hepatocyte nuclear factor 4 alpha)
- HSPA13 (heat shock protein family A (Hsp70) member 13)
- HTR3A (5-hydroxytryptamine receptor 3A)
- ICAM3 (intercellular adhesion molecule 3)
- IER3 (immediate early response 3)
- IFIT2 (interferon induced protein with tetratricopeptide repeats 2)
- IFT122 (intraflagellar transport 122)
- IGHM (immunoglobulin heavy constant mu)
- IPO13 (importin 13)
- IQSEC3 (IQ motif and Sec7 domain ArfGEF 3)
- JPT2 (Jupiter microtubule associated homolog 2)
- KCNK7 (potassium two pore domain channel subfamily K member 7)
- KLK13 (kallikrein related peptidase 13)
- LHCGR (luteinizing hormone/choriogonadotropin receptor)
- LOC100499177
- MACF1 (microtubule actin crosslinking factor 1)
- MBNL1 (muscleblind like splicing regulator 1)
- MLNR (motilin receptor)
- MSX1 (msh homeobox 1)
- NRSN2 (neurensin 2)
- NRTN (neurturin)
- OR10J1 (olfactory receptor family 10 subfamily J member 1)
- OTOF (otoferlin)
- OXA1L (OXA1L mitochondrial inner membrane insertase)
- PFKL (phosphofructokinase, liver type)
- PLS1 (plastin 1)
- PPP1R14B (protein phosphatase 1 regulatory inhibitor subunit 14B)
- PRR16 (proline rich 16)
- PTK2 (protein tyrosine kinase 2)
- PTPRA (protein tyrosine phosphatase receptor type A)
- QTGAL (queuosine-tRNA galactosyltransferase)
- RBMS1 (RNA binding motif single stranded interacting protein 1)
- REEP4 (receptor accessory protein 4)
- RNF39 (ring finger protein 39)
- RPL39L (ribosomal protein L39 like)
- RREB1 (ras responsive element binding protein 1)
- SKIC2 (SKI2 subunit of superkiller complex)
- SLC25A13 (solute carrier family 25 member 13)
- SMARCC1 (SWI/SNF related BAF chromatin remodeling complex subunit C1)
- SMNDC1 (survival motor neuron domain containing 1)
- SNCA (synuclein alpha)
- TEAD3 (TEA domain transcription factor 3)
- TRIM13 (tripartite motif containing 13)
- ZNF783 (zinc finger protein 783)
- ZNF787 (zinc finger protein 787)
- ZNF79 (zinc finger protein 79)
- ZNF821 (zinc finger protein 821)
- ZNF83 (zinc finger protein 83)
- ZNF839 (zinc finger protein 839)
- ZNF862 (zinc finger protein 862)
- ZNHIT2 (zinc finger HIT-type containing 2)
- ZNHIT3 (zinc finger HIT-type containing 3)
- ZNHIT6 (zinc finger HIT-type containing 6)
- ZPBP (zona pellucida binding protein)
- ZSCAN12 (zinc finger and SCAN domain containing 12)
- ZSCAN16 (zinc finger and SCAN domain containing 16)
- ZYX (zyxin)
- ZZEF1 (zinc finger ZZ-type and EF-hand domain containing 1)

Set: CPC006 PL21 6H-ingenol 3, 20-dibenzoate-10.0
